Gene set: Transcription Factors Encoding Genes Enriched In Endothelial Cells PMID25186741
Species: Homo sapiens
Database: Enrichr library HDSigDB Human 2021
Study: PMID:25186741
Set type: gene signatures collected for Huntington's disease research
Resource: https://www.hdinhd.org/

Genes (10):
MEOX1, SOX17, SOX18, FOXQ1, BCL6B, FOXF2, ZIC3, MECOM, ERG, SOX7
